Organism: Homo sapiens
Source: Enrichr library LINCS L1000 Chem Pert
Set type: genes differentially expressed after treatment with a drug or compound
Resource: https://clue.io/

Up-regulated or higher (113):
- ABCA5 (ATP binding cassette subfamily A member 5)
- ABR (ABR activator of RhoGEF and GTPase)
- ACAP1 (ArfGAP with coiled-coil, ankyrin repeat and PH domains 1)
- ADIPOR1 (adiponectin receptor 1)
- AKR1B1 (aldo-keto reductase family 1 member B)
- ALPK1 (alpha kinase 1)
- ANXA11 (annexin A11)
- AP2S1 (adaptor related protein complex 2 subunit sigma 1)
- APMAP (adipocyte plasma membrane associated protein)
- APOE (apolipoprotein E)
- AQP1 (aquaporin 1 (Colton blood group))
- ARHGAP33 (Rho GTPase activating protein 33)
- ARHGAP35 (Rho GTPase activating protein 35)
- ARID5B (AT-rich interaction domain 5B)
- ARL4C (ARF like GTPase 4C)
- ART1 (ADP-ribosyltransferase 1)
- ATG9A (autophagy related 9A)
- ATP1A1 (ATPase Na+/K+ transporting subunit alpha 1)
- ATP2A3 (ATPase sarcoplasmic/endoplasmic reticulum Ca2+ transporting 3)
- ATP2C1 (ATPase secretory pathway Ca2+ transporting 1)
- ATP5F1D (ATP synthase F1 subunit delta)
- ATXN10 (ataxin 10)
- BCKDK (branched chain keto acid dehydrogenase kinase)
- BCL10 (BCL10 immune signaling adaptor)
- BTD (biotinidase)
- C5 (complement C5)
- CAPG (capping actin protein, gelsolin like)
- CARMIL1 (capping protein regulator and myosin 1 linker 1)
- CASP10 (caspase 10)
- CCHCR1 (coiled-coil alpha-helical rod protein 1)
- CCNA2 (cyclin A2)
- CD244 (CD244 molecule)
- CD44 (CD44 molecule (IN blood group))
- CD59 (CD59 molecule (CD59 blood group))
- CDH15 (cadherin 15)
- CENPS (centromere protein S)
- CEP83 (centrosomal protein 83)
- CERS4 (ceramide synthase 4)
- CHI3L1 (chitinase 3 like 1)
- CHMP1B (charged multivesicular body protein 1B)
- CHMP4A (charged multivesicular body protein 4A)
- CILP (cartilage intermediate layer protein)
- CLDN7 (claudin 7)
- CMA1 (chymase 1)
- CMAS (cytidine monophosphate N-acetylneuraminic acid synthetase)
- CNPY2 (canopy FGF signaling regulator 2)
- CNTN1 (contactin 1)
- COPZ2 (coat protein complex I subunit zeta 2)
- CPSF7 (cleavage and polyadenylation specific factor 7)
- DCAF11 (DDB1 and CUL4 associated factor 11)
- DCTD (dCMP deaminase)
- DERA (deoxyribose-phosphate aldolase)
- DHRS12 (dehydrogenase/reductase 12)
- DHRS7 (dehydrogenase/reductase 7)
- DICER1 (dicer 1, ribonuclease III)
- DNAI2 (dynein axonemal intermediate chain 2)
- DPT (dermatopontin)
- DSG2 (desmoglein 2)
- DUSP7 (dual specificity phosphatase 7)
- EDEM3 (ER degradation enhancing alpha-mannosidase like protein 3)
- EMC7 (ER membrane protein complex subunit 7)
- EN1 (engrailed homeobox 1)
- ENDOU (endonuclease, poly(U) specific)
- FBXL12 (F-box and leucine rich repeat protein 12)
- FHL2 (four and a half LIM domains 2)
- FZD1 (frizzled class receptor 1)
- FZD3 (frizzled class receptor 3)
- GCAT (glycine C-acetyltransferase)
- GINS2 (GINS complex subunit 2)
- GPR22 (G protein-coupled receptor 22)
- HEMK1 (HemK methyltransferase 1, mitochondrial release factors N(5)-glutamine)
- HNF4G (hepatocyte nuclear factor 4 gamma)
- HNRNPAB (heterogeneous nuclear ribonucleoprotein A/B)
- HSPH1 (heat shock protein family H (Hsp110) member 1)
- IGFBP1 (insulin like growth factor binding protein 1)
- IGHM (immunoglobulin heavy constant mu)
- INHBA (inhibin subunit beta A)
- IPO9 (importin 9)
- ITGA10 (integrin subunit alpha 10)
- ITGB3 (integrin subunit beta 3)
- ITGB3BP (integrin subunit beta 3 binding protein)
- JPT2 (Jupiter microtubule associated homolog 2)
- KCNJ12 (potassium inwardly rectifying channel subfamily J member 12)
- KIF5C (kinesin family member 5C)
- LAMB4 (laminin subunit beta 4)
- LAP3 (leucine aminopeptidase 3)
- LOXL3 (lysyl oxidase like 3)
- MACF1 (microtubule actin crosslinking factor 1)
- MELK (maternal embryonic leucine zipper kinase)
- NABP1 (nucleic acid binding protein 1)
- NOS3 (nitric oxide synthase 3)
- NR3C1 (nuclear receptor subfamily 3 group C member 1)
- PHKB (phosphorylase kinase regulatory subunit beta)
- PKP3 (plakophilin 3)
- PNMA2 (PNMA family member 2)
- RAB4A (RAB4A, member RAS oncogene family)
- RAD50 (RAD50 double strand break repair protein)
- RAD51C (RAD51 paralog C)
- RAP1GAP (RAP1 GTPase activating protein)
- RARB (retinoic acid receptor beta)
- RASGRP3 (RAS guanyl releasing protein 3)
- REEP5 (receptor accessory protein 5)
- REX1BD (required for excision 1-B domain containing)
- SUB1 (SUB1 regulator of transcription)
- SYK (spleen associated tyrosine kinase)
- TAF1A (TATA-box binding protein associated factor, RNA polymerase I subunit A)
- TWF2 (twinfilin actin binding protein 2)
- UBE2C (ubiquitin conjugating enzyme E2 C)
- UBQLN2 (ubiquilin 2)
- WASHC3 (WASH complex subunit 3)
- XRCC4 (X-ray repair cross complementing 4)
- ZMIZ1 (zinc finger MIZ-type containing 1)
- ZNF586 (zinc finger protein 586)

Down-regulated or lower (53):
AAGAB ABCC6 ABCC8 ADAMTS8 ADD3 AK2 AKR1C1 ANAPC5 ANK2 AOX1 APEH APRT ARHGAP25 ARHGAP35 ATP6V0E1 BABAM2 BAD BCAR3 BMP7 CD27 CDK10 CEP97 CIZ1 CLN5 CLTA
COX7B CRB1 CREBBP DAXX DEGS1 DPYSL4 EGFR ENOPH1 FOXG1 GRIK1 GRM4 IFT81 IGHM IGSF3 IL1R2 LRP1B MTMR7 NPRL3 NRG1 NRP1 PSME2 SOS2 STAT5B ZNF783 ZNF79
ZNHIT2 ZNHIT3 ZNHIT6

Gene list: CPC006 T3M10 6H-bjm-ctd2-9-10.0
